Organism: Homo sapiens
Source: Enrichr library LINCS L1000 Chem Pert Consensus Sigs
Set type: genes differentially expressed after treatment with a drug or compound
Resource: https://maayanlab.cloud/sigcom-lincs/#/Download

Up-regulated or higher (244):
CAMK2N1, PAEP, RADX, PDE8B, SERPINF1, SPRR1B, CTSB, CTSO, CX3CL1, IFI16, ZC2HC1A, OXCT1, S100A9, CD59, IARS2, JADE2, SNRPE, PAK1, ID3, GRAMD2B, TPX2, RIOX2, RBP1, PFKP, PROM1,
ELK3, PLEK2, FMR1, RPL36AL, SIRT5, NINJ2, TLE1, IDH2, ZBED2, FAXDC2, ITGAV, MYB, PTN, EFHD1, DIO2, MRPS2, LGR5, OXTR, PTGDS, ACTA2, LRP8, C1S, NYNRIN, MYOF, TYRP1,
ST6GAL1, TSPAN12, S100A2, ENC1, POLR2K, NCALD, UCP2, CNN3, CCNG1, MUC16, LSM3, SLC25A46, MMP10, GPRC5B, TRIP13, ZNF22, TRPS1, IFT46, RFC3, PARM1, GPX3, PLAAT4, RTP4, GUCY1B1, MRPS7,
SPON1, C3, RPL39L, EPHA4, ARHGDIB, MAOB, CEP57, CIAO3, TMEM135, ATP6V1D, ADORA2B, PNMA8A, DNAJB6, LRRC23, MRPL40, PEG3, VTCN1, CASP4, EPHB2, S100A8, HMMR, GRINA, DAAM1, TSPAN5, VEZF1,
ERGIC2, NARS2, LGALS3, ACP6, HLF, S100A7, GEMIN6, P2RX5, SERPINA5, KLK10, PUF60, CHI3L2, PTPN4, MRPL15, PEBP1, BBOX1, RARRES1, CYC1, CALM3, CANT1, B4GALT6, SORL1, CDCA4, TZMP1, ATOX1,
PLEKHF2, MKNK1, PFN2, BHLHE41, MGST3, PTK2, COG2, TOX, TNS3, TYMS, MAPK10, PUDP, KLK7, PARP2, MRPL58, CCDC69, ASCL1, TPM4, NPC2, AKAP1, GNAS, PI3, CAPN1, CCND2, NT5E,
MYLK, SRC, COX16, CFI, ZFP36L2, RDX, ITGAE, SLC24A3, SPAG1, TCEAL1, EIF4G1, MDFIC, FERMT1, PRPS2, PEX2, KLK6, PLOD2, EPS8, EIF4A3, NME4, RBBP7, FBL, EIF3H, AMIGO2, RHOBTB3,
SMYD2, MXRA7, KPNA2, LAMC2, NUP85, CRKL, C7, LMO3, STK3, COIL, GLIPR1, CCNF, THYN1, CHL1, MMP9, NFIB, TEX2, DMD, ZFPM2, NHERF1, SMARCA1, CDC20, ATP2B4, NOL11, ARHGEF6,
RBM3, SNRNP25, ID4, NMI, BAG2, NPRL2, STX8, HSF1, ANAPC15, PRKCH, PLK1, NPM1, RBMX, SUV39H1, RPA3, LGALS1, DNTTIP2, PITPNC1, LBH, CAV2, NDP, ITM2A, CLDN10, PSMB8, FXYD5,
SLC25A14, GALNT6, GFAP, ASRGL1, PPIH, MRPS33, CCL2, CTSC, DCTN3, CRYBG1, PRRX1, VPS28, MRTFB, HNMT, QPRT, CBX1, ZBTB38, MREG, CD200

Down-regulated or lower (243):
ABCC1, ABHD4, ACP2, ACSL1, ACTC1, ADGRG2, ADGRG6, AGTR1, AKR1B10, AKR1C3, ANKRD10, ANXA10, AQP3, ARFGAP3, ARID4B, ARNT2, ARPP19, ASNS, ASPN, ASS1, ATF4, ATP1A2, ATP2B1, ATP6V0D1, BACH1,
BASP1, BEX3, BSDC1, C5AR1, CA2, CALML5, CASP10, CBS, CD36, CD40, CD55, CDC34, CDK6, CDKN1A, CEMIP, CFD, CFH, CHAC1, CHSY1, CKAP4, CLEC3B, COL3A1, COL5A2, COL9A3, CRISPLD2,
CRY1, CST4, CTH, CTSA, CXCL12, CXCL14, CYB5A, CYP1B1, CYP51A1, CYTIP, DAPK1, DCLK1, DCN, DDIT3, DDIT4, DEGS1, DENND5A, DNAJB9, DNAJC12, DUSP1, DUSP2, EGR2, EIF2AK3, EIF5A, ELANE,
F12, FABP4, FABP5, FAM117A, FBLN2, FBXL12, FKBP11, FOSL2, FOXO3, FRAT2, FZD1, FZD10, GCH1, GCNT3, GDF15, GFPT1, GNG10, GRIA2, GSTA1, GULP1, HBD, HBP1, HERPUD1, HMGCS1, HMOX1,
HSPA13, HSPA6, ID1, IDH1, IFI6, IFNGR2, IFRD1, IFRD2, IGFBP2, INHBA, INHBE, IRS2, ISG20, ITGAM, ITPRID2, JCHAIN, JMJD1C, JMJD6, KCNE4, KDM3A, KDM6A, KLF4, LY96, LYZ, MAOA,
MAP7, MB, MCL1, MFAP2, MGAM, MICAL1, MINPP1, MLPH, MME, MMP2, MSMB, MTCL1, MX2, NADK, NEFM, NGFR, NPDC1, NR4A1, NR4A2, NRBF2, NTS, NUCB2, OGFRL1, PACSIN2, PCDH9,
PCK2, PCSK5, PDE4D, PDIA3, PDLIM2, PDLIM5, PDZK1, PER1, PFKFB3, PGC, PHGDH, PHLDA2, PIEZO2, PIP, PLA2G2A, PLA2G4A, PLK2, PMP22, PON3, POSTN, PPBP, PPIB, PPP1R15A, PPP1R3C, PRKACB,
PRUNE2, PSAT1, PTGER4, PTP4A1, PTPRE, RAB8A, RABAC1, RET, RMND5A, RNH1, RPS4Y1, RRBP1, RTN1, S100P, SARAF, SCG2, SCUBE2, SEC23B, SEC24D, SECISBP2L, SEMA3B, SEMA6A, SERPINB2, SFRP4, SGK1,
SHMT2, SIK1, SLC16A1, SLC1A1, SLC22A17, SLC27A3, SLC31A1, SLC3A2, SLC7A1, SLC7A11, SLC7A5, SPON2, SRD5A1, SRGN, STC2, STK38, STK39, SUCO, SUPV3L1, TALDO1, TARP, TFF1, TFF3, THBS2, TLR4,
TMEM158, TMEM176B, TNFAIP6, TRIM36, TSC22D3, TSPAN13, TSPO, TUBB2A, TUBB2B, TUFT1, TYMP, UNC13B, USP3, USP47, VAT1, VNN1, ZEB1, ZNF331

Gene list: MW-MITF9
